GAK knockdown 96h MCF7
Homo sapiens, Enrichr library L1000 Kinase and GPCR Perturbations

Set type: genes differentially expressed after knockdown, knockout, mutation or overexpression of the named gene
Resource: https://clue.io/

Up-regulated or higher (300):
OR52A1 NDUFB8 CCDC30 CDKL2 POLG KPNA1 EIF3E FOXK2 KCNA4 GPR6 IQCH CMKLR2 SLC14A2 USP46 DNAH6 LINC00339 CLEC1A NDUFAF5 DNAL4 PRPF18 LRCH4 MAGOH PTTG3P KCNC4 CYLC1
CNGB3 SLC5A7 PKDREJ ANKRD26 PPP4R2 SLC8A2 HTR1D HAP1 SCNN1G DLGAP1 C10orf88 OR2H2 TEX13B PPIP5K1 TPT1 TMPRSS6 PDHA1 RIC8B IRGQ EFCAB6 GNRH1 PRSS12 BTBD8 SHOX SULT4A1
GPN3 ZNF23 TMEM209 BRAP NR5A2 NEU2 GRM5 TEX11 CCR4 COX16 COX5B HABP4 MAGOH2P BICDL1 ERG CCDC25 COX11 LIN37 SMR3A IMMT GNA11 PRRG3 MAPKAPK5-AS1 GPR50 ESPN
PIGA DCC NAALADL1 CDK5R2 H2BC15 SKI CEACAM4 GDNF MACROH2A2 SLC25A3 TRPM6 DCHS2 OR7E24 SNRNP27 EDA2R KIR2DS3 UBXN1 ACTR6 IFNA5 RPS8 HNRNPA2B1 C5AR2 SLC6A4 CAMKK2 GSTCD
SLC52A1 AAMDC PDYN SCN8A DYNC2LI1 IQSEC3 C2orf42 FETUB GSK3A TBC1D2B PDCD2 HUNK ARMCX4 ASCL3 CRYGD GRIN2A AAGAB KALRN CHST5 RSAD1 SCN2B ALLC FBXO22 HDAC11 ZFHX2
ACTL7A AGFG2 RPL5 LINC00260 ACD INTS6 BTG2 ADPRH ARHGEF15 SMIM2 SLC6A20 LOC646934 TAS2R14 VWA7 AURKC ABI2 SOCS3 GH2 FAM204A FEM1B VPS45 SCN10A CEP41 HRH3 DPYSL4
CEP164 BCL2L10 OCEL1 SDHB OXT ADAM20 DVL3 TFDP3 MAP1A POLR3F ADAM23 HMGXB3 KIF5A SNW1 SMPD3 KCNS1 POFUT2 KRT9 SPTBN4 AMELY ELK1 NAA60 ISCU KRT38 CCR6
CEP97 GOLGA6A GPATCH4 LZTR1 DMPK CNR1 C1orf159 DNAH2 ZSCAN2 GRIP2 UNC5C TDRKH RAN RAB40B SENP3 NPY2R GNB1 GRIN2C EFR3B KPLCE YJU2B MUC3A IFT70A DCAF13 KIR3DS1
BRMS1 ANAPC10 NPY6RP CHAT AOC4P RABL3 CYSLTR2 RPS3A NFASC RXFP3 IL33R CTC1 GABRQ BPY2 KCNC3 VAMP4 IGHG1 LOC100130331 GTPBP1 LOC100131510 CDKL3 LYRM9 KLF8 PHOX2A DNAJC28
HRH4 SLC66A3 TMSB4Y PRKACG QTGAL PPP2CB FTL CNTN2 ZNRF4 CHRNB4 ANKRD40 HIF3A SCNN1D ERP29 C5orf22 BOLA1 NR2E1 SCAMP5 MTOR GDAP2 CFAP70 PDE11A DDX24 FAM162A PACC1
RUNX2 PSG11 HYDIN AVPR1B TDG CAMK2A PEX5L PIK3CG OR1F2P DHX57 BLTP3B MAPK10 ADAMTS8 FGF21 PHF24 MS4A5 RPL4 NEK11 CNNM2 SYT12 RPL29 DCUN1D2 TAS2R7 PPFIA3 FGF23
DERL2 TRPC3 ACADSB PTPRB POM121L2 TTLL1 KIR2DL4 RAB28 MOG MYCBP DRICH1 PLA2R1 STX1A ASTN2 LAIR2 PHAF1 ATP2B3 LLGL1 RIMS2 PRKN HTRA2 COX7C SRY RPS6 NEUROD6

Down-regulated or lower (300):
ABCD2, ACTB, ACTR8, ADAM18, ADGRV1, AGRN, AKAP3, AKAP5, AKT2, ALX3, ANK1, ANKRD36BP2, ANP32CP, AOAH, AP4E1, APOL5, ARHGAP1, ARPC1B, ARR3, ASAH1, ASIC4, ATP11A, ATP4A, ATP8B3, B3GALT5,
B4GALT1, BPESC1, BRDT, BTC, BTNL2, C11orf21, C14ORF56, CABP2, CASS4, CAST, CCDC134, CCDC144A, CCDC33, CDC5L, CELA2A, CELA3A, CELA3B, CFAP68, CHERP, CHRM2, CLSPN, CPA1, CPA2, CROCCP3, CRX,
CRYBG2, CSRP1, CTDSPL, CUBN, CUL3, DENND2A, DLK2, DOCK5, DOT1L, DSTYK, DTX2, ELOA2, ERGIC3, FAM120A, FAM186A, FAM215A, FBXO11, FBXO4, FBXW10B, FCGR1A, FGF16, FKBP15, FNDC8, FUT3, FUT6,
FUZ, GABRA3, GFM1, GGA3, GGTLC2, GHSR, GJA9, GJC2, GLYR1, GNAT1, GNGT1, GPATCH2L, GPR107, GPR39, GPX5, GUCY2F, GYPB, H2BC13, H4C1, H4C13, HAB1, HBBP1, HES2, HFE, HR44,
HS3ST3B1, IAPP, IFNA2, IFNA21, IFNA4, IFNA7, IFNA8, IGF1R, IL1RN, IL27RA, INE1, INS, INSL5, INVS, ITFG2, KANK1, KCNJ1, KCNJ5, KHDRBS2, KIAA0509, KIF26B, KIRREL1, KISS1, KNL1, KRT18,
KRT33A, KRT36, LAD1, LAMB4, LILRA3, LILRA6, LMTK2, LOC100127886, LOC100131298, LOC1720, LOC284244, LPAR2, MAB21L4, MAML3, MAP2K7, MAP3K14, MAU2, MBTPS2, MCM3AP, MGC4859, MLNR, MMP16, MOS, MPL, MS4A2,
MSH4, MTMR10, MTNR1A, MYC, NAGLU, NBEAL2, NCR1, NECTIN1, NF1, NFRKB, NHEJ1, NME1, NOX3, NPRL2, NPY4R, NR2E3, NR6A1, NRDE2, NYX, OPRD1, OPRL1, OR10H2, OR10J1, OR11A1, OR2S2,
OR3A1, OR7A17, OR7E19P, OR7E87P, OVOL1, PADI4, PAPOLB, PCDH11X, PCDH11Y, PDCD1LG2, PDE6H, PDHA2, PDIA2, PDPR, PHLDA2, PICALM, PIK3R2, PIWIL1, PIWIL2, PKD2L2, PLEKHA2, PNLIPRP1, POLR2J4, PPARD, PPEF2,
PPIA, PPP1R2, PPP1R3A, PPY, PREX2, PRKAA1, PRO2964, PTH, PTPRJ, PTPRO, RAB30, RAB8A, RAB9BP1, RAD23B, RAD51B, RASAL2, RASSF1, RASSF8, RAVER2, RDH8, REG1CP, RHAG, RPL35, RPS14, RPS28,
RRAGA, SCIN, SDC1, SH2D3A, SLC12A3, SLC13A3, SLC22A13, SLC22A6, SLC25A30, SLC2A4, SLC34A1, SLC35C1, SLC35H1, SLC39A2, SLC5A12, SLC5A2, SLC6A6, SLC9A7, SMG7-AS1, SNTB2, SOX14, SPAM1, SRCAP, SREBF2, ST14,
ST8SIA1, TAPBPL, TAS2R13, TBC1D2, TBC1D29P, TBX1, TBX4, TCP10L3, TFIP11, TGFA, TIMM50, TLE6, TLL1, TLL2, TLR8, TM9SF3, TMC6, TNP2, TOP1, TOR1AIP1, TP53AIP1, TPT1P8, TRADD, TRAPPC9, TREH,
TRMT44, TRPC5, TTC22, TTC38, TTTY2, UBA52, UBE4A, USH2A, USP22, USP49, VCPIP1, VENTX, VHL, WASHC5, YIF1B, ZC3H7B, ZMYM6, ZNF154, ZNF235, ZNF257, ZNF335, ZNF41, ZNF471, ZNF484, ZNF780B
